Organism: Homo sapiens
Source: Enrichr library LINCS L1000 Chem Pert
Set type: genes differentially expressed after treatment with a drug or compound
Resource: https://clue.io/

Up-regulated or higher (166):
ADGRG6, AHNAK2, ALDH1A1, AMDHD2, AMIGO2, AMOTL2, ANKRD6, ANXA3, ANXA4, ARID5B, ARMCX1, ATP5MC2, ATP9A, BEX1, BEX4, BHLHE41, BTG1, CAV2, CBLB, CCNG2, CD200, CD24, CD55, CD59, CDK7,
CDKN1A, CDKN1B, CFB, CGA, CIRBP, CITED2, CNOT4, CTSA, CTSD, DAB2, DDR1, DEPP1, DHRS3, DNAJC6, DSP, DUSP4, EFNA1, EFNB2, EGFR, EIF3F, EIF4A2, EIF4B, EPCAM, ERBB2, ETHE1,
EZR, FAXDC2, FOXO4, FUCA1, FZD5, GABARAP, GADD45B, GAS6, GDPD5, GPNMB, GPX1, GPX3, GPX4, GULP1, H2AC25, H2AC6, HBP1, HEXA, HLA-E, HS1BP3, HSPG2, IGBP1, IRF9, IRS2, ITGA3,
ITGB4, KLF5, KLF6, KLHL24, KRT18, KRT19, KRT7, KRT8, LAMA3, LAMP2, LCN2, LDOC1, LEPROT, LETMD1, LIMCH1, LMBRD1, LXN, LYN, MAF, MAFF, MAP7, MARCKS, MGAT4B, MMP7, MTSS1,
MUC16, MVP, MXRA7, MYL9, MYOF, NEAT1, NET1, NEU1, NOP53, NUPR1, OGT, OPTN, ORAI3, OSBPL10, P4HTM, PAPSS2, PDLIM5, PDZK1IP1, PERP, PGLS, PIK3IP1, PNRC1, POLD4, PPFIBP2, PPP1R15A,
PRG2, PRSS23, PRSS8, PRUNE2, PSAP, PTGS1, PTGS2, RARRES1, RNASET2, RND3, RPL36, RSRP1, RTN2, SERPINB1, SH3BGRL, SLC17A5, SLC25A6, SNHG32, SOD2, SORBS2, SPINT2, SPTLC2, SQSTM1, SRGN, ST6GALNAC2,
ST6GALNAC5, STX7, SWAP70, TACSTD2, TFPI, TIMP2, TM4SF1, TPP1, TRAM1, TUSC3, TXNIP, VAT1, VCL, VNN1, YPEL5, ZNF91

Down-regulated or lower (118):
UCHL1 EXO1 GSTA4 SUB1 FASN PBK PRKCB TIPIN TYMS SACS CDK2 NOTCH2 HAT1 LY6D CACYBP POLR3K BAG2 OIP5 CXCL14 SCD FEN1 RFC3 PGK1 STRA13 VRK1
CA12 MCM10 IL1R2 TRIP13 MCM3 RGS2 RFC5 PFKFB3 ICMT PRIM1 SPRR1A AURKB DTL PGC MCAM DCN RRM2 PAICS HK2 CCR2 MAD2L1 MYCBP DSCC1 EMP2 GCH1
CCNA2 BNIP3 NSD2 KIF18B PSMA4 CDC25A CIT POLE2 NTS FAM216A FGFR3 SKP2 COL1A2 CHEK2 INSIG1 PPAT ATAD2 RPA3 TFDP1 SUV39H1 UNG EIF5A PRPF4 GINS1 FANCI
EZH2 DNA2 DBI DDIT4 RAD51 CYB5A MCM6 ECI2 RAD51C HSDL2 PDGFRA SLC20A1 LEF1 TUBG1 S100A7 GBP1 ACAT2 GLDC HSPA14 CCNE2 CDC6 GLRX2 DBF4 MYBL2 FABP5
ANP32E GINS2 NEIL3 FKBP11 CSTA CDC7 PHGDH SPC25 RFC4 SPRR2B LMNB1 HMGCS1 ARHGEF6 CCNF CDK1 GGH LAP3 IL13RA2

Gene set: LJP005 PC3 24H-NVP-BEZ235-1.11
